Organism: Homo sapiens
Source: Enrichr library HDSigDB Human 2021
Set type: gene signatures collected for Huntington's disease research
Resource: https://www.hdinhd.org/

Genes (1216):
LRRC42, AGFG2, ATP8A2, FANCE, ZMYND8, NFIL3, BTG1, RASGRF1, TUBAL3, FBXO9, CXCL16, PRCP, FXYD5, UQCC1, MTPN, MPZL2, ATG16L1, NECTIN2, CXCL6, FOXD4L6, DCAF4L2, OTOGL, UBAP1, PLPP5, APP,
L2HGDH, FXYD3, BPNT2, FOXD4L4, FBL, RIT1, S100A4, TOR4A, TENM3, TEAD2, ALDH1A1, CLIC1, ARMCX5-GPRASP2, RSPH3, ACTR3B, POLDIP3, GOLT1B, DYNC1LI1, CLDN16, ZRSR2P1, PPP1R12B, MTCH2, GNPTAB, HMG20A, UBE2N,
SOX2, MIR9-2HG, CDC26, NFE2, DMRTC1, PNP, NCALD, RPL34, SERF2, UXT, CHML, CD74, ST6GAL2, APOL2, PTTG1IP, PFN2, ARL4C, CHRM2, WDR7, MS4A6A, DLG2, MYL12A, PCLO, CFAP61, RUFY3,
MICB, MTMR9, RAMP1, NID1, PCYOX1L, ATP2B1, FOXD1, ATP1B1, PER1, SOAT1, CCDC9, VAPB, CALM1, CCDC148, RPL27, RAB6C, ERC2, SERAC1, DNAJC27, ATXN7L3B, CASP1, REPS2, ACSL6, SPHKAP, CASP5,
ATP9A, USF2, RCC1, VTA1, ATAD1, TMX4, EPHB4, NFATC4, OTULIN, NOVA1, PLPPR4, DNAJC6, XKR4, TCIRG1, ANAPC16, TRAM1L1, PYROXD1, SLC7A14, BRI3, MAK16, PRRG4, SLC25A48, VMO1, HDGF, NAGS,
HLA-DRB4, EXOC6, STAMBPL1, WDR88, AKAP6, LEF1, PCP4L1, PSMB2, LAPTM4A, SLFN13, DRAM1, NEMP2, PCBD1, ZFP2, PAK1, UBLCP1, MLPH, NUP93, MT2A, ACADSB, EEF2KMT, TRIM36, TARBP1, AGTPBP1, LGI2,
RAB20, EMX2, INPPL1, SLC43A3, ANK3, RAB9B, SNAP25, SLC38A2, UBALD2, RPS16, EXOG, HAUS8, PLA1A, SAFB2, ZNF852, TASP1, RGS7, LRRC8B, PRDM2, SCN2A, ADSS2, VPS50, HP, ZNF839, CLASP2,
CDH8, EIF4G3, TMEM100, ULK2, ING1, STAM, ELMOD1, DHRS4, BANP, NUTM2A, FHIP1B, TYRP1, COLGALT1, FBXW2, HCRTR1, MACROD1, COX10, NXN, SCN2B, SEMA3F, SCLT1, KANK2, AKR1C3, MTMR4, TLR5,
DHRS4L1, TOMM70, TTC38, INPP5F, TM4SF1, BCAR3, MAL2, AGK, CYRIA, EBI3, EIF4E3, CCKAR, ZRSR2, PRKD2, TNFRSF10D, SLC25A40, ZNF780A, TMEM86A, KIFAP3, HAPLN1, HMGCS1, SERINC3, UNC79, ROBO2, MFSD6,
IKZF1, DDIT4L, DNAJC16, POLR1H, GPHN, ATP2A2, SLC19A3, MT1X, RPL13A, SIX4, NETO2, TCP11L1, NBEA, AHSA1, TMEM176B, IFITM5, SLC25A16, CRPPA, KIF21A, GPR4, ICA1L, VAT1, PCDHAC2, ARHGAP20, TSPYL5,
ZKSCAN7, ANKRD37, PPP1R3B, DUBR, ANGPT2, PXN, LATS2, NCF4, SMIM17, HCN1, ZNF267, YWHAB, ZNF236, IRAK3, HR, BSG, NRN1, PHETA1, PTH1R, RAB3C, NCF1C, COL19A1, GAS7, ARID5A, MED7,
HSPB1, ISYNA1, SERTAD3, SMIM10L2B, VSNL1, TLE3, SEH1L, NUTM2G, LRP10, CALN1, UNC119, CMTM3, TRIP4, DOCK3, RIMS1, METTL8, RIN3, TGIF1, HOXC10, MICA, LARP4B, BCAT2, TRIM8, ZFP36L2, EIF4EBP1,
ZNF768, SIPA1, ARHGEF19, RNF170, LRRC49, DOP1A, TAB3, KIRREL2, ADTRP, CEBPB, SLC24A2, WDR77, IRF3, LCN6, FOXF1, RYR2, SLC32A1, RAD51D, WBP1L, EIF4E, SLC25A15, ZNF395, P3H2, CDKN2C, ATR,
STXBP5L, NECAP1, NAV3, TTC3, STARD8, TBC1D9, MNX1, CEP68, NXPH2, NDUFS1, SFXN2, MTMR7, HSBP1L1, DHX33, DDX1, MYLK2, RHBDF2, TCF7L1, ARPC1B, SLA, SDAD1, PLCB3, DGKI, LRP12, IL15RA,
CDKL5, MYCBP2, NKX2-5, DSE, SLCO4A1, PLIN2, FOXF2, HLCS, ALOX15B, ITGA10, TRPC1, POU4F2, RPL13, PODXL, SLC6A13, ZKSCAN3, FOXD4L5, TPST2, P4HA1, NRXN3, SIRT5, RPH3A, STOX2, JMJD6, TYROBP,
DIABLO, EXOC1, KLHL42, ZNF841, TUBA1C, NDFIP1, IFT52, FAM86B1, RGS4, SAT1, F11R, RBFOX2, SLC5A3, ADAM33, LONP2, GRN, SORL1, PPM1E, PDGFRB, SUCLA2, HSPB9, ZNF382, MTBP, PHF7, ARPP19,
SYK, KRT5, CEP83, SPECC1L, COQ6, GPR61, PPM1N, DTWD2, BBS5, OTOS, SCRN3, UQCC3, MAP1B, MS4A6E, SMIM14, TNFRSF10C, RPS8, MYO5A, MOB3C, CA10, SPINK8, HACE1, INPP5D, TAF3, SCFD2,
SGTB, ALDH1A3, ADAM23, MCM4, CLCC1, NEK10, MAF1, TMEM71, SLC8A3, MIGA1, OPA1, CXCR1, UCN2, CD40, SMTN, SDHC, SHOX2, THNSL1, EPOR, LRRC32, HLA-DRB3, TRAPPC13, HSPA1L, WDR31, G0S2,
ITPKB, CLDN5, KAT8, DANCR, VAMP5, SERTAD4, EVA1B, EVC2, RAB40B, HVCN1, TRIM45, SCOC, SPG21, MTR, ZNF449, RASGRP1, PPEF1, DDIT4, GDA, C5AR1, ZNF438, EFCAB6, FOXD4L3, METTL2A, AKNA,
GLI1, NREP, NALCN, RPS17, CAMTA1, SMIM10L2A, HSPB2, CD7, AKR1C4, ZNF780B, ATL1, MGAT1, EXOC8, RHOC, SMPD2, NANOS1, NDRG4, S100A7P3, PRLHR, MSANTD3-TMEFF1, NTN4, METTL2B, NUAK1, APOL1, CHEK2,
RUNX3, MAPK9, PRKCB, MAS1, DOP1B, MYL12B, ARHGAP45, MRPS6, RTCA, RELA, SLITRK1, HERC1, CFD, NIPSNAP1, ERICH6B, TMC8, ICAM2, PARVG, PPP1R18, SMIM3, TRIM67, VASP, SLC37A3, ESAM, TGIF2,
CSTB, RINT1, TOMM20, REP15, FAM107A, AUP1, RAB29, FAM43A, MRPL18, TECTA, USP13, MSTO1, DCLK1, DLGAP1, BCL6, PTBP1, NAALADL1, HLA-DRB1, CEP41, MRPS16, DDAH2, ACTN2, TNFRSF10B, POLR2J3, CLEC18B,
DHRS3, TIMM23B, TXNDC9, PGGHG, CDK2AP2, NXT1, SEC61A2, PLEKHB2, GALM, RAB24, PPBP, NUP155, GEM, MPPED2, RFC3, NR1H3, KCNE4, RFX2, MRPS27, TBXAS1, TNFRSF1B, EPHA3, HECW1, FKBP5, TMEM169,
CHSY1, MKNK2, AMN1, LRPPRC, EZR, NFKB2, HERPUD1, TNFRSF1A, AP4S1, SNAP23, UCHL5, RHOQ, CD99, CD4, SLC7A2, C2CD2, EPS15, SRARP, TAGLN2, PHLDB3, CIP2A, TLR2, DMXL2, IRF1, CES2,
CCNA2, SWAP70, MRAS, EPHA5, FZD2, TENT5C, POLR2J2, RAB6D, MFN1, HSD3B7, RIC3, CRYM, MAP2K3, HSD11B2, IL2RG, ORC3, PTCD2, RAB3IL1, ARMC2, ZC3H12A, PEG3, NEDD4, KLF15, MDH1, PHF21B,
FNDC11, UBTD1, FTO, ZNF511, CD63, METRNL, BEND6, PCDHA1, FBXO16, VEZT, BRCC3, VSIR, SH3TC1, LRRTM3, S100A11, LRRC3, PNRC1, SLC7A9, NAPB, AGBL4, GPSM3, CAMK2D, RBSN, CAPN2, CLTC,
TLE1, ADAT2, AFG3L2, CHORDC1, MAPK8, HMOX1, RGS9BP, BAG3, CDK2, ATP6V0E1, TAP1, TMT1A, ARHGDIB, MMP9, PPP1R13L, MCL1, TLR8, SZRD1, EPHA2, FGR, EXOC6B, SLC35B4, ZFP28, HES7, IL6R,
KIF3A, PSPC1, UST, GAD2, DNM3, RAB3B, C1QA, HS6ST2, CHIC2, RILPL2, DBI, RNASE6, CD200, RSRC1, TPT1, POLR2J, RAB40A, SERPINH1, AK1, TDRKH, PHYHD1, DHX57, CAPRIN2, RBMS2, GPCPD1,
SYTL4, RCAN2, S1PR3, CARD9, RAB32, E2F4, GSK3B, DCAF4L1, SLC39A10, GALNT11, GLCE, SLC15A3, MOB3A, IL4R, CCDC160, PEAR1, ZNF334, MSX1, UBP1, PODN, PAFAH1B1, GABRG3, SPAG5, GABRA1, PRKCE,
RPL8, CYRIB, ZNF124, RAP1GDS1, KHDRBS2, NAP1L5, NARS1, SLC39A9, PLIN5, ITGB5, HSD17B7, GNRH1, STARD10, VPS41, NUTM2E, SBNO2, SAMD12, MBTPS2, PREPL, CASP4, TCEA3, MEX3A, CHMP3, NUTM2F, TCF15,
RTN4, MARCHF3, COX11, POLR2H, PGF, DCAF4, HECW2, DDHD2, GRIK2, CDH12, CTF1, COX15, AREL1, ANXA3, CYSTM1, TRIM9, SGIP1, VASN, PLPP6, DNM1L, DIRAS2, P4HA2, SYT1, EPB41L3, SQOR,
PACSIN2, LY96, ATF4, PDE1A, ABCD2, MYO1F, LMLN, ARK2C, FLT3LG, PCGF1, RPL36, MASP2, SRPX2, MSH2, ATOH8, ENTPD3, ZNF25, CAP2, KLHL6, TBC1D2B, MAGI3, TOX4, PMS2, NUTM2D, SMCO4,
SMAGP, PRSS42P, DOLK, COXFA4L2, S100A7, EAF1, HSPA1A, RANBP17, FOXJ3, LSMEM1, TPT1P8, NELFA, PPP3CB, PROSER2, EML6, GIMAP5, TBX15, UIMC1, SYNJ1, PITX1, TNFRSF12A, OPCML, HIF3A, SEMA3E, RACK1,
PNPO, HHEX, SLC50A1, IER2, ELOVL6, SLC52A3, PCDHAC1, CARD6, SH2D4A, PPP2R2B, CBLN4, PLCL2, SLC6A12, RNF135, UNG, RBFOX1, CEBPD, TMEM150A, TCEAL9, AKR1C2, GPR158, SOCS3, SAMHD1, ABI2, BARX1,
CDK14, GPRASP2, HYAL2, NEU3, DYNC1I1, VWC2, MAD2L2, GYPC, ID3, UBE2NL, STX11, ASTE1, RSAD1, KATNAL1, LPO, HYAL1, STEEP1, DHRS4L2, CXCR4, CLEC1A, CKS2, DMAC2L, RPS11, FSTL5, GFPT2,
NUTM2B, SCN8A, ANPEP, TMEM44, SORCS3, LY6G6C, PARD3, RUFY2, NRIP3, AEN, WNT1, GFM1, GJA4, SASH1, UNC80, DDHD1, SMOX, TBX3, POP1, PIK3R5, SLC23A2, ZYG11B, SLC16A14, ATP6V1G2, NPC1L1,
SELENBP1, CAMKK2, LNPK, RPLP1, CDA, SPR, NINJ1, MED14, PLOD1, TGFB1, ANK2, NCF1B, GPRASP1, GPX1, SLC3A2, CCDC102A, F10, ODAD3, FZD9, TRIM37, WDR12, GRTP1, IARS1, GARNL3, DNAAF9,
CFAP263, ZNF836, SVOP, MAPKAPK2, GABRR2, RAB40AL, TIMM8A, ADAMTS2, MAF, TMT1B, TRMT112, CLCN3, IRF7, CXCL5, HPR, MYT1L, DPP9, TMEM213, LAPTM4B, NCF1, KCNQ3, HSPA1B, MAFF, LAMP3, SMIM10,
ITFG1, PRX, EIF4H, LSM10, IL18, ABCC12, COX18, LYRM7, DZANK1, SLC43A1, RNF14, HMGN5, C3AR1, KCNJ15, IL17RB, KCNH1, RIPOR3, HLA-DRB5, PUS3, PPP1CC, FYN, TSPO, CDC42EP4, ARL6IP4, CSF1,
EYA2, NORAD, NUPR1, FRAT2, RBM38, TMEFF1, CLEC18C, GDF1, TIMM23, ACLY, SESN2, GDAP1, NTPCR, LAMB2, GTF2E2, CFB, ECHDC3, PRUNE2, PERP, FOXD4, MRPL30, SLFN11, HCLS1, GMFG, RPL18A,
WNT6, RUFY1, CCDC188, EMP3, RNF103-CHMP3, GABRB2, COG1, BACE2, PAFAH1B3, PCSK1, PLAUR, SLC39A12, ZKSCAN4, FAM167B, RUSF1, S100A6, LANCL1, HDHD2, G3BP2, TENT5A, MRPS30, TPD52L1, DOK1, DOCK6, FBLN1,
SPMIP10, COA7, PMF1-BGLAP, CASP7, PLEKHO2, LTBR, BMPER, PTPRN2, ZDHHC23, STIP1, IGFBPL1, NMNAT2, CYBA, MUC1, PLCD1, PDGFRL, MAX, PPM1L, TMEM92, SIAH3, ARMCX4, CALML4, TNFRSF10A, WDR47, PRPS1,
PPM1H, RASGRP4, PRMT6, LETMD1, RNMT, TRIM66, SNRPA, CSRNP1, MAPRE2, RGS8, TNIP2, CLDN7, METTL18, SNHG3, GPER1, WDR45, ATRN, DTX2, CD47, CGAS, DMRTC1B, PXDC1, NRCAM, FKTN, RHO,
FES, GAS1, RNASET2, GTF2H5, HAND1, IFT54, BICRAL, DCAF12, ENOPH1, GRIN2B, STK38, GSR, MED26, DNAJC18, TMOD2, ATP2B2, SERTAD1, FGF13, STAU2, DPP4, MDFI, TBX6, OLFM3, STXBP2, ZNF169,
RBM45, A4GALT, HK3, ARMCX3, RNASEH2C, GZMM, FOCAD, FAM86B2, FAM131B, PTPRR, CDC42, FCGRT, DEDD, CAMK4, RREB1, MPZ, PIAS2, ACTR10, SLC4A8, PAX7, PBXIP1, HIVEP2, RAB13, ATP6V1A, SRD5A1,
FRMPD4, TMEM121B, CLU, HLX, EFNA4, LCN10, AP3M2, GIMAP1, ADGRG3, DNAJB1, RCN3, ACVRL1, NICN1, SLC6A5, RBM47, TAL1, TSC22D3, REPS1, AP1S3, FGF17, MPIG6B, NOS3, PLAA, RBM17, FOXD4L1,
NRSN1, ELF4, POLR3B, TRMT9B, FBLN7, KLHL14, GSDMD, TFCP2, ADAT1, OTP, AKR1C1, TRIP10, NFKBIA, PJA2, PPIC, RNF7, RPGRIP1L, RPS3, ZNF136, ANO2, GABRE, NLN, S100A7A, CD37, SYT11,
MIER2, PRICKLE3, CCND3, UCK2, SV2B, TRIM44, LANCL2, RWDD2B, OSBPL3, SLC30A9, HEBP2, RAB6A, OXR1, SNX4, HACL1, HIGD1B, TGFBR3, FAM89A, ZNF670, CCSER2, LHX2, NEUROD6, CLEC18A, SLC4A11, BCL3,
RASSF1, KCNQ5, YWHAZ, ITPRIP, TMEM176A, PCOLCE, EFNB1, PMF1, VPS8, AQP11, HTR2C, PLCB1, BRI3BP, SRGN, CCN4, MLKL

Gene list: HD, PD And ND Consistently Altered Genes In Human Prefrontal Cortex PMID29375298
Study: PMID:29375298
